Organism: Homo sapiens
Source: Enrichr library LINCS L1000 Chem Pert
Set type: genes differentially expressed after treatment with a drug or compound
Resource: https://clue.io/

Up-regulated or higher (64):
- RPA1 (replication protein A1)
- ZNF148 (zinc finger protein 148)
- ADCY2 (adenylate cyclase 2)
- LILRB3 (leukocyte immunoglobulin like receptor B3)
- GAR1 (GAR1 ribonucleoprotein)
- PRPSAP2 (phosphoribosyl pyrophosphate synthetase associated protein 2)
- MNAT1 (MNAT1 component of CDK activating kinase)
- PTK2B (protein tyrosine kinase 2 beta)
- ADH5 (alcohol dehydrogenase 5 (class III), chi polypeptide)
- DYNC2LI1 (dynein cytoplasmic 2 light intermediate chain 1)
- FAM149B1 (family with sequence similarity 149 member B1)
- C2CD5 (C2 calcium dependent domain containing 5)
- ACTG1 (actin gamma 1)
- TFEB (transcription factor EB)
- UBR7 (ubiquitin protein ligase E3 component n-recognin 7)
- HNRNPA3 (heterogeneous nuclear ribonucleoprotein A3)
- CEP76 (centrosomal protein 76)
- C5 (complement C5)
- CYP2J2 (cytochrome P450 family 2 subfamily J member 2)
- CPD (carboxypeptidase D)
- CD47 (CD47 molecule)
- JUN (Jun proto-oncogene, AP-1 transcription factor subunit)
- PKLR (pyruvate kinase L/R)
- ZNF839 (zinc finger protein 839)
- ABCD3 (ATP binding cassette subfamily D member 3)
- CLN5 (CLN5 lysosomal BMP synthase)
- UTP14A (UTP14A small subunit processome component)
- DEFB1 (defensin beta 1)
- ALDH18A1 (aldehyde dehydrogenase 18 family member A1)
- MAIP1 (matrix AAA peptidase interacting protein 1)
- ANXA2P2 (annexin A2 pseudogene 2)
- ITM2B (integral membrane protein 2B)
- PPP1R14B (protein phosphatase 1 regulatory inhibitor subunit 14B)
- CD40 (CD40 molecule)
- PPIC (peptidylprolyl isomerase C)
- AP1M2 (adaptor related protein complex 1 subunit mu 2)
- OR2B2 (olfactory receptor family 2 subfamily B member 2)
- EAPP (E2F associated phosphoprotein)
- KIF18B (kinesin family member 18B)
- ANXA2P1 (annexin A2 pseudogene 1)
- RREB1 (ras responsive element binding protein 1)
- CCL25 (C-C motif chemokine ligand 25)
- SLC27A3 (solute carrier family 27 member 3)
- TRIM13 (tripartite motif containing 13)
- ANGPT2 (angiopoietin 2)
- CRTAP (cartilage associated protein)
- SPEN (spen family transcriptional repressor)
- SMYD3 (SET and MYND domain containing 3)
- SNCA (synuclein alpha)
- COL8A2 (collagen type VIII alpha 2 chain)
- NUP133 (nucleoporin 133)
- CYP2W1 (cytochrome P450 family 2 subfamily W member 1)
- REEP4 (receptor accessory protein 4)
- CPNE6 (copine 6)
- NPEPL1 (aminopeptidase like 1)
- HSD17B11 (hydroxysteroid 17-beta dehydrogenase 11)
- TMEM109 (transmembrane protein 109)
- SLC35F2 (solute carrier family 35 member F2)
- HNRNPH2 (heterogeneous nuclear ribonucleoprotein H2)
- CDC45 (cell division cycle 45)
- ASRGL1 (asparaginase and isoaspartyl peptidase 1)
- NXT1 (nuclear transport factor 2 like export factor 1)
- AK2 (adenylate kinase 2)
- DCAF10 (DDB1 and CUL4 associated factor 10)

Down-regulated or lower (47):
NR0B2 BZW1 DRD1 CCDC33 CD1B TIMCC BLVRB POLD4 ARL4C ATG3 SLC35A3 GTF2E2 NR0B1 PSMG1 DOCK6 FAM135A CACNB1 DRAM1 CAPNS1 ATP5MJ CIZ1 NRCAM DAXX LSM14A NPR2
ZNF862 BRD3OS FPGS ARPC4 DKK3 AMPD2 DIMT1 EED RENBP NRF1 CACNA1I MARS1 ADCK2 C6orf62 DCPS BID CAPRIN2 ATP2B2 ALOX5AP CDC14A BMP3 AKT3

Set: CPC012 A549 6H-BRD-K73155123-10.0
